Organism: Homo sapiens
Source: KEA3, L1000FWD kinase drug targets library
Content: genes that change under drugs that target the kinase (L1000)

Genes (445):
TMSB15A, PAK1, PRKCA, HNRNPD, CCNE2, RGS20, YWHAE, TMEM123, PIAS1, TRIM36, L1CAM, ABLIM1, PCOLCE, C2CD2, ALCAM, FAM50A, MYO15B, MFAP3L, RBP4, ZBTB18, PRKCQ, HOPX, NEBL, UCHL1, TGFBI,
ADH1B, MAGEA6, SLC26A2, LY6H, LY86, LSP1, SNX11, ABCG2, ENC1, SLC4A4, FLRT3, LMNB1, ALDH2, NKX2-2, EDNRA, EXPH5, KRT13, CSRP2, IFITM2, RHCG, CRISP3, NR2F6, CCDC47, IL1R1, ASPN,
S100P, DIO2, SEMA5A, MTUS1, S100A8, CDH11, FBXL12, RNASE6, CKS2, F2R, GLO1, MDK, SLC6A14, TPSB2, PLCB3, RYBP, ACSL5, CD55, CCNB1IP1, FNBP1, ZNF185, FBXO21, FLRT2, CPNE3, DEPTOR,
BEX4, ARIH1, YBX3, EML3, PTGS1, SUB1, HCAR3, MMP9, RGS5, ST3GAL5, GULP1, SERHL2, KHDRBS3, LIMS1, BCL2A1, ANXA3, LCK, PLCB4, PIGB, CXCL9, TM4SF1, SLC4A1, GPNMB, ZNF22, CHN1,
CNTNAP2, TSPYL5, SUCLG2, ZNF512B, PTCH1, CDS1, TBC1D4, SOCS2, UGDH, SORBS1, NINJ2, TNNT1, CPVL, SCGB2A2, SPRR3, SELENOW, TGFBR2, SPEN, COCH, ZNF165, DDX42, PLVAP, CCNG2, MANSC1, GALNT10,
TMPRSS11E, ADGRG2, TSPAN5, GRB14, SDC4, SERPINB3, SCD5, SCG5, IL1RN, CYP26B1, STC1, ADO, ALDH1A1, PHLDA1, UBE2J1, SSBP2, COLEC12, HS3ST1, GABBR2, SPIN1, LBH, UCKL1, RGS17, VSIG4, NUPR1,
EXOSC4, LRRC8D, ADGRF5, KCNMA1, ENOPH1, SDC2, CRABP2, NBN, IL6, PADI2, PGGHG, MED1, KLF4, KLF11, IGL, APOLD1, PHACTR2, CD164, GDPD3, MAN1A1, TXNDC9, KRT4, TREM1, SERPINE2, CHN2,
FZD7, CSTF2T, PI3, SPAG9, AOC1, BAZ1A, CYP51A1, ITGA4, ANP32B, PEG10, ITM2A, MT1G, NUDCD3, MEIS2, GUCY1A1, FHL1, LMOD1, BCL11A, CBS, GPSM2, GNAQ, PLAAT3, MARCHF6, PON2, LIMCH1,
NR1D2, IQGAP1, DNAJC9, MALL, PCK1, CELF2, RAB31, GNAI2, EGR2, MLC1, RASA4, ABHD4, RMI1, IFITM1, KMO, DKK4, DMPK, UBE2A, CSF2RB, CXCR4, AQP1, BDKRB2, DNAJB1, CSRP1, PLAAT4,
NCAN, MAP3K5, IGKC, LPAR6, H4C3, AIM2, SLC2A5, ADM, IRF4, PHYH, CD93, GPM6B, ALAS2, INTS6, NUP58, REG1A, ANP32A, GLG1, TOP2A, HSPG2, CLU, ACTR2, WEE1, CHI3L1, BLVRB,
H2AX, GADD45B, LANCL1, RHOB, ADI1, ADRM1, TOX3, ACSM3, IGFBP5, EYA1, BTG1, MFAP5, RTN3, RCN2, NAMPT, RAB4A, KRT14, NRG1, PAPSS2, MAP7, F8, RRAGD, CA2, ENTPD1, CD2,
RAD23B, TIMP1, SEMA6A, KRT7, SLC1A1, PRKACB, PDGFRA, FPGS, NSDHL, MT1X, AKAP12, SCUBE2, BATF, SGCE, ISG20, NUP98, TFAP2A, PTS, TACSTD2, TMPRSS11D, IGF1, SLC38A10, SLC39A8, FOLR1, LMO2,
SEMA4C, CFD, WWTR1, PSMD3, HADHA, LRRN3, TMEM158, STMN4, VTCN1, PRAME, ANXA5, VCAN, SYNPO, CKAP2, IGF2BP3, TNFSF4, RCAN2, KRAS, CEACAM6, MMP7, MEF2C, ELP1, KIF20A, AMIGO2, AHSP,
PLTP, CCND2, EDEM1, PEG3, CALML5, CASP1, PROM1, ZWINT, COMP, PLA2G4C, RHBDF2, WFDC1, HBD, SLC6A8, CA1, KCTD12, CXCL14, THAP12, TENT4A, ENDOD1, TCEAL9, CDC20, CD44, CYP1B1, ARL6IP5,
FKBP11, RNF128, CD163, LIF, TLR4, TPSAB1, QSOX1, EPAS1, MME, MYBL1, RGS1, SEL1L3, CDC42EP4, RASIP1, CD24, SRSF7, ACKR1, CALR, MIPEP, DEGS1, NRGN, FOSL2, MKNK1, PTP4A2, MNAT1,
GALNT3, HSD17B2, TSPAN8, LDLR, TCF7L2, SCGB2A1, AGT, ID4, SERPINB4, PMP22, DPYSL2, NR4A2, GUCY1B1, FLG, DSP, ALOX5AP, SF3B1, DBI, NME4, GALNT7, PALLD, TNFAIP6, EXT1, BHLHE41, SERINC5,
ELK3, OXR1, DAB2, FOSL1, SFN, ANO1, TPPP3, INPP4B, OPHN1, HNRNPH3, PTPRK, RBKS, RRP12, ASRGL1, AQP3, IGKV4-1, SCGB1D2, JCHAIN, DNAJC12, STC2, LAMA5, MGP, SSR4, CDC50B, STAB1,
MAGEA3, LOX, GPRASP1, IL2RA, AGTR1, GNLY, MUC4, QPCT, CD300A, GABRE, SRGN, GNAS, CD74, CDC42, CYTIP, HOXC6, LAPTM5, DNAH3, AMPD2, DNAJB14

Set: PIK3CA.PIK3CB.PIK3CD.PIK3CG CPC013 HEPG2 6H:BRD-K64785675-001-01-6:10
